Organism: Homo sapiens
Source: Harmonizome dataset LINCS L1000 CMAP CRISPR Knockout Consensus Signatures
Set type: gene perturbation
Association: gene-gene associations by differential expression of gene A following perturbation of gene B
Measurement: gene expression by L1000 assay

Increased expression (250):
NTS, LGALS13, PRPF4, PAK1, BRCA1, TYRP1, GREB1, GNAS, SNCA, WASHC4, CXCL12, BEX1, SPARC, HPGD, SELL, CD200, LSM5, EIF5A, LAMP5, OLFM4, SNAP25, HBB, SRC, HS2ST1, ACP3,
DLK1, DUOX2, NCAPD3, HSDL2, MAL, SORL1, LTA4H, PRKCA, C7, NUSAP1, ALDH1A2, ERLIN2, LGALS3BP, NIBAN1, VSNL1, PRUNE2, PCYOX1L, POLE2, S100A7, EDNRB, ATP10B, GATM, RPS4Y1, CDH1, NMU,
CEACAM5, CCK, COL1A2, SORD, CSGALNACT1, PRKD1, PRIM1, SPRR3, NHS, ATP5PD, GCA, TCEA1, TMEFF1, IMPDH2, CCNG1, DPYSL3, TMEM38B, ALCAM, CLNS1A, NEIL3, GYPC, CEMIP, CEP15, RNF167, GPD1L,
PUF60, LMNB1, ALG8, ESD, NUDT21, NME4, RPL36, BCHE, SERBP1, ZDHHC6, CDH3, DEFA5, GLO1, NSG1, GPR65, CDC7, LRP4, KCNJ16, PLLP, COQ2, POPDC3, NR2F1, PI3, PDE4B, KIF15,
HAL, MOXD1, KRT1, CADPS2, OIP5, TCEAL2, MEN1, PTGER3, SIRT3, SET, SPINK5, GPM6A, SLC47A1, PMEL, PSMB3, CX3CR1, WT1, TNFSF4, MSLN, PSAT1, SHCBP1, ARID4A, EIF1AY, TCF21, LAPTM4B,
TARP, FABP7, CPOX, EIF4B, NBL1, IFITM2, MEIS2, KRT2, CCNA2, PRKCQ, SCNN1A, SMC2, PLP1, RPN2, RGS4, AOC1, PIP4K2A, CCNF, SCD, ASF1B, HAUS4, RUBCNL, EPRS1, UBE2N, ARG2,
IFITM1, SMARCA1, EXO1, ADH5, IFITM3, HMMR, SALL1, MYBL2, ACTB, PRKDC, RGS20, STXBP6, UBE2V2, GINS1, LIG1, DEFA6, RFC5, NONO, GUCY2C, KRT13, CLDN10, TNFSF13B, LY6D, TYRO3, PNMA2,
NPTX2, SUB1, MYBL1, FTO, EIF2S3, TESC, DIPK1A, MAT2B, ADGRE1, NLRP2, STAT4, CIT, RNF144A, CASP1, ASH2L, AMPH, TOX, HERC5, LGR5, STT3A, MLANA, RLN1, AURKB, HSPA8, OLFML3,
FANCI, CELSR2, RBMX, SVIL, ARHGAP15, ATP1A2, PDIA3, CHEK1, LAPTM5, H2AX, SLC2A5, NUP37, DHFR, HADHA, TSPAN8, RAD54B, MDFIC, BMP7, SPRR2B, SALL2, CAPN3, DHRS2, ACE2, SLC15A2, KIF11,
NRGN, ADD3, ZBED8, SPDL1, B3GNT1, IFT52, RPS25, PARK7, DLGAP5, RFC3, ATP5F1C, RPL26, GGH, SLC25A3, SLC25A15, PRIM2, LCN2, IL33R, ACAD8, KIF20A, TRMT2B, ADO, IDH2, EIF3F, SMAGP

Decreased expression (249):
SSBP2, MAP7, CLU, CD14, MIR22HG, SLC38A1, RND3, NFATC3, PERP, PROM1, HMOX1, WDR7, KRT7, CP, HSPA1A, AKAP9, GADD45A, CCN2, CXCL13, NEAT1, PTGS2, PHACTR2, FIS1, NNMT, CRYAB,
CFH, TXLNA, FTH1, CLEC3B, CHI3L1, XIC, KLF9, SCGB2A2, PMP22, CCNG2, SERPING1, STK26, SOD2, FN1, AHR, TOX3, MYO6, H1-2, CD163, COMP, MYC, MMP9, SLC26A2, PLTP, RGCC,
SLC30A1, PXDC1, KLF6, KMT5B, PEG10, FNDC3B, CTSK, SORBS2, GREM1, MGLL, PLPP3, H2BC12, LIMCH1, FABP4, CFB, TCIM, DNAJB2, VAMP8, ABCG1, SLC1A3, ZNF586, DCN, AKR1C2, CCL2, CCL19,
TM4SF1, TENT5A, KLF5, DUSP5, TIMP3, NR4A2, ALDH7A1, GRAMD2B, HMGCS2, BMP4, TAGLN, ZNHIT1, EMP1, BRD2, ZKSCAN1, CCL13, H2BC5, ADIRF, MT1M, BAD, EHF, CTSA, MAFB, DCLK1, MBL2,
CXCL8, FOXD1, SLC20A1, ATF3, BIK, SDC2, NUPR1, NT5E, TPD52L1, RRAGC, KRT17, TSPAN1, DOCK9, H2BC9, WASL, EFNA1, MGP, CEL, RC3H2, MMP1, SMPDL3A, TGFBI, SUSD6, CDKN1A, LMNA,
STAB1, SERPINA3, SGCE, CCL8, TES, NOTCH2NLA, KRAS, AMIGO2, GBP2, AKR1C1, SOX4, SLC1A1, ATP2B1, AK1, PLA2G2A, ADH1B, AGAP1, AMOTL2, RHOD, GNA11, SCGB2A1, AMDHD2, MVP, DYNLL1, SERINC1,
AHNAK, KRT23, KCTD12, STEAP3, TSPAN13, SNAI2, INSM1, SETD5, CRIP1, SIK1, NBPF10, MT1X, TSC22D1, KLF4, TFPI2, ZNF83, FHL2, NVL, PLK2, RNASE1, SOWAHC, VPS4B, TIPARP, PRSS23, P4HTM,
TXNRD1, PHLDA2, ASS1, RAB9A, CA12, PDE4DIP, LTBP2, EMP3, S100A8, S100A2, ANKRD28, DSP, TNFRSF12A, FSCN1, VSIG4, ASNS, MRPS30, SCRG1, YBX3, RIN2, TMEM47, GPX3, ANKRD12, CD34, ING3,
KLC1, DAB2, ZCCHC2, LRRC1, CXCL9, ADAMDEC1, MX1, TAP1, TBC1D9, OSR2, SYNE1, LAMB2, ARPC1B, SCGB1D2, OBSL1, CYP1B1, SERPINE1, ALDH1A1, SLC29A1, MCL1, SQSTM1, ARHGAP29, TPSAB1, PLAAT3, C1R,
AKAP8, BAG1, SLC38A6, TGM2, SKIC2, ACKR3, POP7, SENP6, TNS3, ADAMTS1, ASAP2, PPL, NDUFB7, HSD17B2, H2AC8, DNAJC2, ZNF91, MFAP5, BTG1, EVA1B, UAP1, SETBP1, AZGP1, SGK1

Gene set: LCMT1
leucine carboxyl methyltransferase 1. LCMT1 catalyzes the methylation of the carboxyl group of the C-terminal leucine residue (leu309) of the catalytic subunit of protein phosphatase-2A (PPP2CA; MIM 176915) (De Baere et al., 1999 [PubMed 10600115]).[supplied by OMIM, Mar 2008] (NCBI Entrez Gene Database, 51451)
Link: https://ncbi.nlm.nih.gov/gene/51451
